Gene set: CA8
Species: Homo sapiens
Database: Harmonizome dataset LINCS L1000 CMAP CRISPR Knockout Consensus Signatures
Description: carbonic anhydrase VIII. The protein encoded by this gene was initially named CA-related protein because of sequence similarity to other known carbonic anhydrase genes. However, the gene product lacks carbonic anhydrase activity (i.e., the reversible hydration of carbon dioxide). The gene product continues to carry a carbonic anhydrase designation based on clear sequence identity to other members of the carbonic anhydrase gene family. The absence of CA8 gene transcription in the cerebellum of the lurcher mutant in mice with a neurologic defect suggests an important role for this acatalytic form. [provided by RefSeq, Jul 2008] (NCBI Entrez Gene Database, 767)
Link: https://ncbi.nlm.nih.gov/gene/767
Set type: gene perturbation
Association: gene-gene associations by differential expression of gene A following perturbation of gene B
Measurement: gene expression by L1000 assay

Increased expression (250):
CASP10, GNAS, IFI44, IFIT1, MX1, MYRF, IFI44L, SRC, OAS2, KLK10, IFITM1, IFITM3, LCN2, LAPTM4B, IFIT3, OAS3, TNFSF10, ITGA6, LAMP3, RSAD2, IFI6, ISG15, DAPK1, SNAP25, KLK11,
USP18, SERPINB2, PRKCA, ANXA3, CD93, NXN, MX2, MMP10, REG3A, CSGALNACT1, FAM171A1, CCN2, TSPAN8, NEFH, FOSL2, CXCL3, ASRGL1, MDK, ALDH1A3, CXCL1, SLC39A4, DUOX2, MUC16, PCP4, ECM1,
CLIC5, CLEC2B, TLCD3A, CRIP1, OLFM4, CXCL8, FRMD4B, ETS2, RNF144A, CFI, IL1RN, EHF, GAB2, RPS4Y1, ATF3, SCG5, COLEC12, OXA1L, IRS2, MTUS1, BLTP2, REG1A, SST, SOX17, HERC6,
TRIP6, PELI2, HOXB2, KLK7, PAK1, HOXB6, XAF1, MEN1, SIK1, GCNT3, SCNN1A, RIGI, THBS1, DKK3, PLAU, SEMA3B, LGR5, AOC1, SNHG32, CEACAM1, CFB, APLP1, ZDHHC11, DDX60, CHGB,
LAMB1, CEACAM5, GJA1, COL18A1, EDNRA, GREB1, PGGHG, ACTB, TMPRSS2, SORD, CDC42EP3, DNAJC12, CD55, NCF2, HERC5, AQP3, INAVA, TMC5, TFPI2, LRRN3, KLK5, ATP10B, CLDN1, DHRS3, MMP11,
H1-0, KLK8, MECOM, OLFML2A, PRAME, IFITM2, TMEFF1, ASAP1, LRIG1, GMPR, MSLN, LGALS13, BAZ2B, EIF2S3, LAMP5, EMP1, EVI2A, NPY, NID1, C5AR1, IRF7, EGFL6, RELB, GBP1, GRK5,
CCNB1IP1, CNTN1, ESRP1, SEMA4D, IRF9, GASK1B, ABLIM1, ACKR3, PIEZO2, SPON1, MMP12, FBXW7, ZFP36L2, ZEB1, SMAD3, PTP4A1, HNMT, STMN2, EPYC, SAMD9, ST18, FRS2, MAL, RBMS1, SUPT6H,
LPAR6, SAMHD1, CASP1, CDR2L, DEFB1, SERPINH1, TFF1, AHCYL1, HSPH1, IFI27, IFIT2, F2RL1, ID3, CDH17, DEFA6, CHKB, ARRB2, TWIST1, STON1, PDZK1IP1, FA2H, THEMIS2, DACH1, IFIH1, FZD5,
CCL14, DENND5A, PLLP, MFNG, RAB23, PUF60, IVNS1ABP, NMU, MAN1C1, DLST, APOL6, NPR1, OASL, MSX1, MARCKSL1, TMPRSS4, CTSS, WT1, C21orf91, SCEL, TMEM35A, MUC4, RNF167, TADA2A, EPS8L1,
CIAPIN1, ANTXR1, HOXD1, COL4A6, SLC47A1, TBC1D31, CTSV, PDZRN3, ACP3, GALNT12, TRIM16, CX3CL1, DAXX, HPSE, CXCL2, ARG2, PTGER2, WLS, NDST1, ESR1, HOXB7, ATF4, PHACTR4, MEIS2, PCSK1

Decreased expression (247):
CLU, SERPINE2, TMT1A, IKBKE, CXCL13, CXCL12, CCL19, CXCL9, CD59, CXCL14, KRT23, RB1, HMGCS2, POSTN, CST3, NOTCH2NLA, NPY1R, DENND2D, CGA, CST7, JCHAIN, PTGS2, RAP2A, AMIGO2, STEAP3,
CCL5, SLC38A1, ITM2A, ELF5, UGT2B28, VCAM1, MAGEA3, PROM1, PAX5, SERPING1, ADIRF, MYBL1, GZMA, DHDDS, KRAS, LYZ, SLC6A8, CA12, CHI3L1, NOTCH2, MMP9, KRT14, ATP8B1, GZMK, BTF3P11,
HMGB3, CYB5A, ARL6IP1, GOLGA8A, PCOLCE2, CTSW, CKS2, FKBP11, NNMT, E2F2, RNF128, NKG7, DBF4, IRAG2, PTHLH, CDK14, SMYD2, PPP1R3C, SLC30A1, NETO2, CCL21, SRPX, MGP, F3, TSPAN5,
FIS1, AKR1C1, AKR1C2, PFN2, CDK13, CEBPA, PRF1, TWF1, ZNF91, TFF3, SLC26A2, TPSAB1, MS4A1, SKAP2, LTBP1, TSPO, STC2, ARB2A, CSTA, AZGP1, RADX, UGDH, UAP1, TMX4, DACT1,
ZNF160, SERPINF1, SYNE1, APMAP, LCK, COMT, CSF2RB, TMEM134, EVA1B, PHTF2, ACKR1, CD9, PERP, POU2AF1, CD320, CDH1, HSPB8, SPINK2, MREG, EOLA2, PDGFRL, TENT5C, TMEM87A, TRAPPC3, PLXNA1,
DIPK1A, S100P, HSD17B2, TAGLN, CEP170, PTPRCAP, JAG1, XCL1, CIB1, IL7, MAGEA12, GALNT1, KRR1, DGKZ, PHLDA1, WWC3, SMS, TSPAN13, C1S, FAM3C, MTCL1, ZNF721, NT5DC2, ATP10D, LETM1,
DSE, GRAMD1B, SLC37A4, TCF4, SCGB2A2, AHSP, BPGM, IDS, BSG, ADAM9, APOBEC3B, BTG1, RGS13, SLC39A6, PRR11, VPS13A, C4BPA, LDOC1, COX17, ROPN1B, MAPT, EOLA1, ITIH3, HAPLN1, FABP4,
MYH11, SPIB, SORBS2, KANK1, FAM234B, C2CD5, TIMM17B, CALML3, FCMR, TMEM158, C1QB, EHHADH, FIG4, KAT2B, CD8A, UGT2A3, PFDN4, GZMB, CFH, NDUFA7, SCAND1, QSOX1, ABCD3, STX7, MAPK13,
P2RX5, DKFZP586I1420, S100A11, LPCAT1, SLC3A1, HAUS2, HOXC10, TMEM14A, COXFA4L2, ZNF148, SCAF4, TTN, ING3, CPA3, NME3, EIF2D, KRT15, BAMBI, CD36, BCL11A, IGFBP4, CRABP1, PTN, TAF5, HLA-DPA1,
SLC25A14, TP63, FAM174B, BMP2K, GPR137B, OCRL, SKIC8, FMO2, TMEM45A, GZMH, TCTA, CD19, BCL7B, ITGA7, COMMD8, RPA3, COG2, COBL, ADAMDEC1, RASGRP1, PRG2, ALAS2
